Gene set: LY-379268
Species: Homo sapiens
Database: Enrichr library LINCS L1000 Chem Pert Consensus Sigs
Set type: genes differentially expressed after treatment with a drug or compound
Resource: https://maayanlab.cloud/sigcom-lincs/#/Download

Up-regulated or higher (247):
CHD7, TUBB4B, SH3BP4, SFRP4, FSCN1, TFPI2, CA2, CAB39, AREG, TMEM204, MAN1C1, ENGASE, ZNF587, DMPK, ZNF551, SNAI2, HMGCS1, TARDBP, PHACTR2, PTPRD, AQP3, CSAD, PDGFD, CDKN1B, STC1,
ZBTB16, MMP8, ELK3, ID3, CXCL1, PLAT, USP46, SGK1, CREBZF, PON2, ZSCAN31, CEACAM8, GBE1, ZNF512B, MKNK2, TSPAN5, ITGA6, PILRB, SHOX2, CRISP3, GOLGA8A, CLCA2, ENG, UBE3B, PIEZO1,
SCAF4, TUBB6, ATP2A2, CXCL8, GREM1, AKAP12, CTSZ, LRRC17, TPM4, EHF, GTPBP8, GPX1, CILP, CALML3, LEPR, PLXNB1, ADH1B, GAS6, ALDOB, DSE, SPATS2L, LONP2, NETO2, MAP7, ECM1,
JAG1, HNRNPAB, MLXIP, COL9A3, QDPR, IL6ST, WDR37, ZNF83, DEPTOR, GAS1, CFH, WNT5A, AZU1, PKD2, NAB1, PLAU, ADGRA3, SERPINB2, CCNE2, ZNF264, PDGFRA, OLFM4, PFKFB3, CXCL6, PSMD5,
HTRA1, TUBA4A, RASSF2, S100A9, FOXO1, SFRP1, S100A8, CBFB, CRTC3, CXCL2, NR2F1, PRG2, PIK3CD, VOPP1, FST, NACC2, PRTN3, RCAN1, SCGB2A2, F3, SLC2A10, PCLAF, CENPU, ZMYND8, TOR1AIP1,
TPBG, C1RL, MCM4, KLHL21, CELSR1, HNRNPA0, CXCL12, RNASE3, CRABP2, SLC30A1, ANKRD10, PAN2, RRAGD, CCN5, DEFA4, VAMP1, IRX5, IGLL1, ETS2, PCNA, SLC46A3, ZNF107, AZGP1, ALDH1A3, PLS3,
CTSG, RARRES1, DLD, MAN2A2, SLC19A2, ATP5PD, TPM2, SLC31A2, C2CD2, HBD, SCYL3, RTN3, GOT2, SMAD1, ZNF586, DEFB1, PERP, TCF4, PRKACB, SQOR, TACSTD2, NR2F2, LXN, CLU, PVALB,
UGDH, WLS, DPP8, KLF7, COPS7A, CEMIP2, LRIG1, TOX3, CHL1, AOX1, TOB2, RRM2, NUP85, ZBTB38, CTSV, ZWINT, ITPRID2, GGH, ELANE, SCNN1A, FANCI, MARCKS, CLC, SERPINE2, MAF,
BPI, IL6R, FRY, CERK, CYTL1, CADM1, ZMAT3, GALNT3, GNAS, SLC35D1, IL1R1, RHOBTB3, SLC7A6, CDR2L, BASP1, TCN1, MPO, HSD11B2, TSLIG3A, ENTPD4, GSN, SLC39A8, TNFRSF25, RNASE2, FPGS,
GPI, CFLAR, TMEM63A, SS18L1, HSPA2, FOXD1, SLC2A4RG, RPS6KA2, TCFL5, ASPH, IPO13, CAMK2N1, EPHX1, DHCR24, CNOT4, PIP, SUSD6, GATM, MS4A3, ALAD, GOLGA8H, C1R

Down-regulated or lower (245):
A2M, ABCA3, ABCC3, ABCC4, ABCG1, ACTG2, ADA, ADGRF5, ADGRG2, AKR1C3, ALDH1A2, ALOX15B, ANO3, APOBEC3A, ARG2, ATF3, BCHE, BEX1, BHLHE40, BHLHE41, BST2, C2CD5, CA9, CCL4, CCL5,
CCRL2, CD14, CD163, CD3D, CD3E, CD86, CD8A, CDH1, CDH17, CDK2AP2, CDKN2A, CHI3L1, CHRDL1, CHST2, CIT, CLDN4, CLIC1, CLIC3, CNPY3, COL1A2, COL2A1, CP, CPED1, CREM, CSTB,
CTSE, CTSH, CX3CL1, CX3CR1, CXCL10, DAPK1, DCPH1, DDIT3, DDIT4, DKK1, DLK1, DMD, DPP4, EIF3E, EIF3H, ELOVL5, ENO2, EPCAM, EXOSC4, EZR, FABP7, FAR2, FGR, FKBP1B, FLNB,
FNTA, FXYD3, GAB2, GABRP, GBP1, GDF15, GEM, GJA1, GLO1, GNLY, GOLPH3, GPR88, GPX2, GRK5, GZMA, GZMB, GZMH, HAL, HERC5, HERPUD1, HILPDA, HMGN4, HOPX, HPGD, HSPB8,
ICAM2, IFI30, IFI44, IFI44L, IFIT1, IFIT2, IFIT3, IGFBP1, IL13RA2, INA, ISG15, ITGA3, JAKMIP2, KCNMB1, KLK2, KLK3, KLRK1, LAMB3, LAMP3, LCK, LMO3, LPCAT1, LPL, LRP4, LTA4H,
LUM, LY6E, MAOA, MAOB, MAP3K7CL, MATN2, MCTP1, METTL9, MGP, MMP1, MMP12, MOXD1, MRPS16, MSLN, MTERF3, MTMR11, MX2, MYBPC1, MYLK, MYOF, NCF2, NDRG1, NEDD9, NELL2, NKG7,
NPY1R, NRGN, NTS, NUDT11, OAS1, OAS2, OAS3, OASL, ODC1, OFD1, P3H2, PAK3, PAPSS2, PCP4, PCSK1N, PCSK2, PDE10A, PENK, PGC, PLAC8, PLCB1, PLEK, PLIN2, POSTN, PPARG,
PQBP1, PRAME, PRF1, PRKCB, PTN, PTPRN2, PWP1, RAB20, RADX, RAMP1, RBM34, RBM47, RDH11, RGS10, RHOF, RLN1, RLN2, RNF128, RRAS2, RSAD2, RSL1D1, RTN1, S100P, SCD5, SCG2,
SCN3A, SDF2L1, SERP1, SERPINA1, SFTPA2, SFTPB, SHTN1, SLC2A1, SLC39A4, SLC7A7, SLN, SNX10, SPINK1, SPP1, SRD5A1, SSX1, SULT1C2, SV2C, SYT1, TAOK3, TBL1X, TCTN2, TESC, TFF2, TGFB3,
TIMM17B, TIMM9, TIMP1, TLR2, TM4SF4, TMEM135, TMEM158, TMEM176B, TNFRSF1B, TRAPPC3, TSHR, TTC39A, TUBB2B, UPP1, VAMP8, VPS26A, WIF1, XAF1, XPOT, ZNF593
